Set: UCKL1
Species: Homo sapiens
Database: Harmonizome dataset LINCS L1000 CMAP CRISPR Knockout Consensus Signatures
Description: uridine-cytidine kinase 1-like 1. The protein encoded by this gene is a uridine kinase. Uridine kinases catalyze the phosphorylation of uridine to uridine monophosphate. This protein has been shown to bind to Epstein-Barr nuclear antigen 3 as well as natural killer lytic-associated molecule. Ubiquitination of this protein is enhanced by the presence of natural killer lytic-associated molecule. In addition, protein levels decrease in the presence of natural killer lytic-associated molecule, suggesting that association with natural killer lytic-associated molecule results in ubiquitination and subsequent degradation of this protein. Alternative splicing results in multiple transcript variants. [provided by RefSeq, Nov 2014] (NCBI Entrez Gene Database, 54963)
Link: https://ncbi.nlm.nih.gov/gene/54963
Set type: gene perturbation
Association: gene-gene associations by differential expression of gene A following perturbation of gene B
Measurement: gene expression by L1000 assay

Increased expression (248):
GPRC5A, SNAI2, LEF1, SRGN, XIC, PLIN2, MMD, MLPH, DHRS2, PAPSS2, IFIT1, RHOB, DNAJC12, CD55, LIMCH1, COL5A2, CXCL13, SPON2, GPM6B, TXNDC9, SLC16A6, ALOX5, MBOAT7, DNAJA3, IRF7,
AMIGO2, MICAL2, PLEKHM1, MAGEA3, EVI2A, KLF10, ISG15, CYP4B1, CDKN1A, TBX3, TGFBI, ARNT2, GALC, ADGRF5, VEGFA, QPCT, KRT18, IL7R, HTATIP2, ASS1, CTSA, MAGEA1, FOXF2, RAPGEF5, ACP5,
CTNNAL1, BIRC2, RGS4, GNG11, SCUBE2, BASP1, COL11A1, ADIRF, SERINC5, IFI6, AHR, SLC20A1, IFI44, IFIT2, WFDC1, PMP22, RAB9A, GULP1, GREM1, SHC1, WARS1, NR2F1, IER5, VDAC1, INHBB,
HEY1, PRAME, TFAP2C, TPSAB1, NID1, MSMB, COXFA4, PRPS2, ATG3, RETREG2, PCDH17, LAMB1, CCP110, IFIT3, NNMT, RIN2, DDIT3, MMP1, EDNRA, H2AC6, TSC22D1, SLC30A1, VAMP8, HOPX, IRF9,
FN1, PLXND1, HMGCS1, CDKN2C, EXT1, GREB1, MMP11, JCHAIN, CPM, DYNLL1, CD52, TRIB2, INHBA, IFI27, LCK, MX2, LUM, HSD17B11, HSD17B6, HSPA6, TMEM158, TNNT1, MMP3, NRGN, CEP15,
TAX1BP3, IL1R1, CDC42EP3, APOLD1, UPP1, TIMP1, NDE1, FBLN1, ATF3, OAS1, FTH1, ID1, ERI2, PTEN, MAOA, RFTN1, PALLD, CD86, SUPV3L1, LY96, SLC38A2, NUAK1, RAP1GAP2, CXCL8, MOSPD1,
IFI44L, CD40, CRISPLD2, CCNG2, CTSK, PTP4A1, BIRC3, WIPF1, SOCS2, ASAH1, GADD45A, SMURF2, PPT1, APOBEC3G, CD93, CPB1, PFDN4, SAT1, PDGFRA, AGA, LAMA5, COL10A1, GPR137B, CENPU, SOCS3,
ABCC1, UTP14A, PRKAR2B, LAMP5, SIDT2, SAMSN1, MAGEA12, GJA1, RNF167, EGR1, GLRX2, HOXD1, MAGEB2, PLP2, TYMP, ACOT9, NR4A1, FGFR2, RTN4, SEPHS2, ITGBL1, AGR2, PLXNB2, NMU, DCN,
RPA3, NDNF, CHN1, MPC1, TBX2, FKBP4, GADD45B, PLXNC1, TNFSF13B, SUSD4, HMOX1, CD46, IFI30, CDIPT, P2RX5, P3H2, SYT17, NDUFA6, NEDD9, F13A1, SMAD6, CTSL, JOSD1, THBD, MX1,
GTF2B, CYP1B1, GUCY1A1, SGK1, PDE2A, DDT, GLRX, PELO, COL6A1, ATP6V1C1, NAMPT, FCGR2A, LOXL2, HIC2, TPP1, KCNK1, AVPI1, RNF187, COX7B, RHOBTB3, CCNA2, H2BC5, ARHGEF18

Decreased expression (249):
RPS4Y1, RARRES1, EIF1AY, SELENOP, AK4, TCN1, ELP1, BBOX1, ITM2A, SOX11, GABRP, AUTS2, ASRGL1, ACTG2, ADAM28, LTF, MMP9, ALDH1A1, DDX3Y, GSAP, GMDS, IFRD2, HEBP2, PTHLH, MFAP5,
CASP2, PRMT1, RPIA, FCGBP, VNN1, DIRAS3, KDM5D, SERPINB3, FABP7, ITGA6, LRIG1, SPRR1B, FLI1, SFRP1, BCLAF1, CTSG, CA12, PUF60, KLK5, MSRA, HS3ST1, ARID4A, ASCL1, AGPAT5, SINHCAF,
MGP, TMEM47, NRN1, PEBP1, PWP1, CDCA4, IPO5, GLG1, TUBB2A, STX10, PADI2, KHDRBS3, SRSF1, ARHGAP32, SNX7, BAD, PCNA, KRT5, USP9Y, CFH, CRISP3, FMO2, GPX3, PKP2, BEX1,
GOLGA8A, NOVA1, RPL35, RALGDS, CTSZ, NDRG2, LGR5, SPIN1, TNC, AZU1, UAP1, PRRC2B, FCGRT, DHDDS, MSX1, TUBB4B, ATP6V0E2, RASSF1, PNMA2, BMP6, LY6D, SYNE2, KANK1, CCL20, PLEKHB1,
PROM1, CYTL1, ATP2B4, EIF4B, TNFSF10, KRT6A, LIG1, RCAN1, F3, FBL, PEG3, CD59, HNRNPA3, TFDP1, ELF5, SCGB2A1, FAM171A1, GSTA1, TMEM231, OXTR, FHL1, SET, VPS51, EREG, HNRNPL,
OPTN, IKBKE, ACTB, CXCL12, MRPL12, LMNB2, TIMP4, CA9, SLC39A14, MMRN1, CRYAB, NT5E, FERMT1, PNN, PITX1, CHEK1, PIPOX, ACKR3, BMAL2, ABCB1, EDF1, GATM, TFF3, RPL10, PRMT2,
BHLHE41, FGF9, PCYOX1, CRYL1, EYA2, UGT2B28, FOXC1, MLEC, KIF1B, SCD5, HNRNPAB, ACD, VWA8, S100B, HOXA5, FPGS, SLPI, CALR, FOLR1, ASF1B, STK10, LTA4H, PPP1R1A, PTN, ACP6,
ST14, THYN1, CD164, ODAM, RUVBL2, NES, VOPP1, XPO7, AZGP1, ATP1A1, ELK3, RAB25, ANP32E, TRIP13, DCUN1D4, PAPPA, LCN2, PMPCA, SCAMP1, GRB14, PRKACA, PRC1, STX1A, TNFAIP8, MAP2K6,
CALB1, DOK5, SCARA3, UFM1, B3GNT2, VSIG4, ECPAS, NT5DC2, INPP5D, PI3, CTPS1, ABCA5, FLOT2, MUC4, PRG2, AK1, DLG1, NDUFV2, RNASE2, KCNMB1, TMOD3, BSPRY, ABCA6, ARHGEF6, CLCA2,
RESF1, CUL1, E2F2, SMARCA1, CXCL5, SRSF5, KRT14, STK38L, HLA-B, SLC27A2, PLK1, GRWD1, PALMD, URI1, SNHG14, TCTN2, RNASET2, ITIH2, ZNF91, PXDN, STT3A, ATP8B4, GBA3, BCAT1
